Set: CPC006 RKO 6H-BRD-K53414658-10.0
Species: Homo sapiens
Database: Enrichr library LINCS L1000 Chem Pert
Set type: genes differentially expressed after treatment with a drug or compound
Resource: https://clue.io/

Up-regulated or higher (98):
- A4GALT (alpha 1,4-galactosyltransferase (P1PK blood group))
- AFF1 (ALF transcription elongation factor 1)
- AGL (amylo-alpha-1,6-glucosidase and 4-alpha-glucanotransferase)
- ALG8 (ALG8 alpha-1,3-glucosyltransferase)
- ALOX5AP (arachidonate 5-lipoxygenase activating protein)
- AOX1 (aldehyde oxidase 1)
- ARF6 (ARF GTPase 6)
- ASB8 (ankyrin repeat and SOCS box containing 8)
- ATP2A3 (ATPase sarcoplasmic/endoplasmic reticulum Ca2+ transporting 3)
- ATXN2L (ataxin 2 like)
- BAD (BCL2 associated agonist of cell death)
- BCAR3 (BCAR3 adaptor protein, NSP family member)
- BMAL1 (basic helix-loop-helix ARNT like 1)
- BRD3OS (BRD3 opposite strand)
- CAPRIN1 (cell cycle associated protein 1)
- CD164 (CD164 molecule)
- CD3E (CD3 epsilon subunit of T-cell receptor complex)
- CDKL3 (cyclin dependent kinase like 3)
- CLCNKB (chloride voltage-gated channel Kb)
- CLN8 (CLN8 transmembrane ER and ERGIC protein)
- COCH (cochlin)
- COPS7B (COP9 signalosome subunit 7B)
- COPS8 (COP9 signalosome subunit 8)
- CRAT (carnitine O-acetyltransferase)
- CRCT1 (cysteine rich C-terminal 1)
- CTSE (cathepsin E)
- DIMT1 (DIM1 rRNA methyltransferase and ribosome maturation factor)
- DTNA (dystrobrevin alpha)
- DTX2 (deltex E3 ubiquitin ligase 2)
- EHD2 (EH domain containing 2)
- EI24 (EI24 autophagy associated transmembrane protein)
- EPHA3 (EPH receptor A3)
- EPS15 (epidermal growth factor receptor pathway substrate 15)
- FGA (fibrinogen alpha chain)
- FNDC3A (fibronectin type III domain containing 3A)
- FRMPD1 (FERM and PDZ domain containing 1)
- GJB3 (gap junction protein beta 3)
- GLUL (glutamate-ammonia ligase)
- GNA15 (G protein subunit alpha 15)
- GOLGA2 (golgin A2)
- HAVCR1 (hepatitis A virus cellular receptor 1)
- HEATR1 (HEAT repeat containing 1)
- HSPG2 (heparan sulfate proteoglycan 2)
- HTR5A (5-hydroxytryptamine receptor 5A)
- HUNK (hormonally up-regulated Neu-associated kinase)
- HUS1 (HUS1 checkpoint clamp component)
- IFFO1 (intermediate filament family orphan 1)
- IFNW1 (interferon omega 1)
- IGHM (immunoglobulin heavy constant mu)
- IL16 (interleukin 16)
- ITGB4 (integrin subunit beta 4)
- JAK3 (Janus kinase 3)
- KAT8 (lysine acetyltransferase 8)
- KCNQ2 (potassium voltage-gated channel subfamily Q member 2)
- KIR3DL1 (killer cell immunoglobulin like receptor, three Ig domains and long cytoplasmic tail 1)
- KIRREL1 (kirre like nephrin family adhesion molecule 1)
- KLHL26 (kelch like family member 26)
- KRT31 (keratin 31)
- LAMP2 (lysosome associated membrane protein 2)
- LMF2 (lipase maturation factor 2)
- LRBA (LPS responsive beige-like anchor protein)
- LSM14A (LSM14A mRNA processing body assembly factor)
- MARS1 (methionyl-tRNA synthetase 1)
- MPP3 (MAGUK p55 scaffold protein 3)
- MRM2 (mitochondrial rRNA methyltransferase 2)
- NAP1L1 (nucleosome assembly protein 1 like 1)
- NOX4 (NADPH oxidase 4)
- NOX5 (NADPH oxidase 5)
- NPAS2 (neuronal PAS domain protein 2)
- NPEPL1 (aminopeptidase like 1)
- NPY (neuropeptide Y)
- OTUB1 (OTU deubiquitinase, ubiquitin aldehyde binding 1)
- PATJ (PATJ crumbs cell polarity complex component)
- PLIN3 (perilipin 3)
- PLPBP (pyridoxal phosphate binding protein)
- PPIE (peptidylprolyl isomerase E)
- PRAMEF11 (PRAME family member 11)
- PRAMEF12 (PRAME family member 12)
- PRNP (prion protein (Kanno blood group))
- PRR7 (proline rich 7, synaptic)
- PSG1 (pregnancy specific beta-1-glycoprotein 1)
- PYGL (glycogen phosphorylase L)
- REEP4 (receptor accessory protein 4)
- RELB (RELB proto-oncogene, NF-kB subunit)
- RPA1 (replication protein A1)
- SYNRG (synergin gamma)
- TAF6 (TATA-box binding protein associated factor 6)
- TAOK2 (TAO kinase 2)
- TBC1D1 (TBC1 domain family member 1)
- TM4SF1 (transmembrane 4 L six family member 1)
- UCP3 (uncoupling protein 3)
- ULK2 (unc-51 like autophagy activating kinase 2)
- WDR7 (WD repeat domain 7)
- XBP1 (X-box binding protein 1)
- ZNF33B (zinc finger protein 33B)
- ZNF362 (zinc finger protein 362)
- ZNF821 (zinc finger protein 821)
- ZNF83 (zinc finger protein 83)

Down-regulated or lower (68):
- PVRIG (PVR related immunoglobulin domain containing)
- EIF4E2 (eukaryotic translation initiation factor 4E family member 2)
- PLS1 (plastin 1)
- TCERG1 (transcription elongation regulator 1)
- PLPP1 (phospholipid phosphatase 1)
- DVL2 (dishevelled segment polarity protein 2)
- CDK10 (cyclin dependent kinase 10)
- ZYX (zyxin)
- AJAP1 (adherens junctions associated protein 1)
- BGN (biglycan)
- NOP14-AS1 (NOP14 antisense RNA 1)
- AKT3 (AKT serine/threonine kinase 3)
- NMT1 (N-myristoyltransferase 1)
- FBXW4P1 (F-box and WD repeat domain containing 4 pseudogene 1)
- ASGR1 (asialoglycoprotein receptor 1)
- PDIA6 (protein disulfide isomerase family A member 6)
- CDC45 (cell division cycle 45)
- APOC4 (apolipoprotein C4)
- ICA1 (islet cell autoantigen 1)
- SLC35F6 (solute carrier family 35 member F6)
- ASS1 (argininosuccinate synthase 1)
- CDC16 (cell division cycle 16)
- ATRX (ATRX chromatin remodeler)
- ZZEF1 (zinc finger ZZ-type and EF-hand domain containing 1)
- GTF2IRD1 (GTF2I repeat domain containing 1)
- GRID2 (glutamate ionotropic receptor delta type subunit 2)
- GBX2 (gastrulation brain homeobox 2)
- ZSCAN12 (zinc finger and SCAN domain containing 12)
- IGFBP1 (insulin like growth factor binding protein 1)
- EVA1B (eva-1 homolog B)
- ACSL5 (acyl-CoA synthetase long chain family member 5)
- SBSPON (somatomedin B and thrombospondin type 1 domain containing)
- HADHB (hydroxyacyl-CoA dehydrogenase trifunctional multienzyme complex subunit beta)
- HDAC6 (histone deacetylase 6)
- DYNC2LI1 (dynein cytoplasmic 2 light intermediate chain 1)
- SYNGR3 (synaptogyrin 3)
- TUBB6 (tubulin beta 6 class V)
- HEMK1 (HemK methyltransferase 1, mitochondrial release factors N(5)-glutamine)
- ASGR2 (asialoglycoprotein receptor 2)
- MAP1A (microtubule associated protein 1A)
- DNASE2 (deoxyribonuclease 2, lysosomal)
- HSD17B12 (hydroxysteroid 17-beta dehydrogenase 12)
- COL8A1 (collagen type VIII alpha 1 chain)
- NREP (neuronal regeneration related protein)
- SLC5A6 (solute carrier family 5 member 6)
- CHMP6 (charged multivesicular body protein 6)
- TPM1 (tropomyosin 1)
- CA4 (carbonic anhydrase 4)
- ECEL1 (endothelin converting enzyme like 1)
- FKBP4 (FKBP prolyl isomerase 4)
- GYS1 (glycogen synthase 1)
- GLP2R (glucagon like peptide 2 receptor)
- ASRGL1 (asparaginase and isoaspartyl peptidase 1)
- H4C4 (H4 clustered histone 4)
- HCG4 (HLA complex group 4)
- CEP83 (centrosomal protein 83)
- ZSCAN16 (zinc finger and SCAN domain containing 16)
- ATXN7L1 (ataxin 7 like 1)
- SLC27A3 (solute carrier family 27 member 3)
- CEACAM5 (CEA cell adhesion molecule 5)
- ARHGEF2 (Rho/Rac guanine nucleotide exchange factor 2)
- EIF4EBP2 (eukaryotic translation initiation factor 4E binding protein 2)
- IGFBP2 (insulin like growth factor binding protein 2)
- HTRA1 (HtrA serine peptidase 1)
- HDLBP (high density lipoprotein binding protein)
- ESRRA (estrogen related receptor alpha)
- DDR2 (discoidin domain receptor tyrosine kinase 2)
- BIN1 (bridging integrator 1)
